L-168,049
Homo sapiens, Enrichr library Proteomics Drug Atlas 2023

Set type: proteins whose abundance changes after treatment with a compound
Resource: https://www.nature.com/articles/s41587-022-01539-0

Up-regulated or higher (146):
- RBL2 (RB transcriptional corepressor like 2)
- BAIAP2 (BAR/IMD domain containing adaptor protein 2)
- RNF166 (ring finger protein 166)
- SMAD1 (SMAD family member 1)
- CNNM2 (cyclin and CBS domain divalent metal cation transport mediator 2)
- RBM4B (RNA binding motif protein 4B)
- DYNC2LI1 (dynein cytoplasmic 2 light intermediate chain 1)
- PPHLN1 (periphilin 1)
- TFDP2 (transcription factor Dp-2)
- COQ9 (coenzyme Q9)
- CROCC2 (ciliary rootlet coiled-coil, rootletin family member 2)
- MITD1 (microtubule interacting and trafficking domain containing 1)
- ZNF189 (zinc finger protein 189)
- SLC25A14 (solute carrier family 25 member 14)
- E2F1 (E2F transcription factor 1)
- ZNF226 (zinc finger protein 226)
- DDIT4 (DNA damage inducible transcript 4)
- SLC25A30 (solute carrier family 25 member 30)
- CCNI (cyclin I)
- SYN2 (synapsin II)
- DBNL (drebrin like)
- TSEN34 (tRNA splicing endonuclease subunit 34)
- NUS1 (NUS1 dehydrodolichyl diphosphate synthase subunit)
- DYNLT1 (dynein light chain Tctex-type 1)
- PRXL2C (peroxiredoxin like 2C)
- SLC38A7 (solute carrier family 38 member 7)
- KMT2B (lysine methyltransferase 2B)
- DEAF1 (DEAF1 transcription factor)
- MR1 (major histocompatibility complex, class I-related)
- FAM20C (FAM20C golgi associated secretory pathway kinase)
- BORCS5 (BLOC-1 related complex subunit 5)
- GRK5 (G protein-coupled receptor kinase 5)
- DOP1A (DOP1 leucine zipper like protein A)
- PIP4P2 (phosphatidylinositol-4,5-bisphosphate 4-phosphatase 2)
- GSKIP (GSK3B interacting protein)
- TMEM179B (transmembrane protein 179B)
- SLC39A4 (solute carrier family 39 member 4)
- ALPP (alkaline phosphatase, placental)
- ZNF600 (zinc finger protein 600)
- ZNF576 (zinc finger protein 576)
- TSPYL2 (TSPY like 2)
- TSEN15 (tRNA splicing endonuclease subunit 15)
- ASAH1 (N-acylsphingosine amidohydrolase 1)
- TM2D3 (TM2 domain containing 3)
- PAQR7 (progestin and adipoQ receptor family member 7)
- SAMTOR (S-adenosylmethionine sensor upstream of mTORC1)
- CBX7 (chromobox 7)
- ARNT2 (aryl hydrocarbon receptor nuclear translocator 2)
- ATE1 (arginyltransferase 1)
- CECR2 (CECR2 histone acetyl-lysine reader)
- TBC1D31 (TBC1 domain family member 31)
- ADAM22 (ADAM metallopeptidase domain 22)
- SLF2 (SMC5/6 complex localization factor 2)
- RSAD1 (radical S-adenosyl methionine domain containing 1)
- PPT1 (palmitoyl-protein thioesterase 1)
- MCPH1 (microcephalin 1)
- ALG10B (ALG10 alpha-1,2-glucosyltransferase B)
- ISL2 (ISL LIM homeobox 2)
- CNTRL (centriolin)
- PET100 (PET100 cytochrome c oxidase chaperone)
- VSIR (V-set immunoregulatory receptor)
- KLHL15 (kelch like family member 15)
- COL1A1 (collagen type I alpha 1 chain)
- DERPC (DERPC proline and glycine rich nuclear protein)
- ZNF335 (zinc finger protein 335)
- BNIP2 (BCL2 interacting protein 2)
- PSRC1 (proline and serine rich coiled-coil 1)
- PARPBP (PARP1 binding protein)
- FGFRL1 (fibroblast growth factor receptor like 1)
- PTS (6-pyruvoyltetrahydropterin synthase)
- HIKESHI (heat shock protein nuclear import factor hikeshi)
- SERAC1 (serine active site containing 1)
- C2CD4C (C2 calcium dependent domain containing 4C)
- CPEB2 (cytoplasmic polyadenylation element binding protein 2)
- BCOR (BCL6 corepressor)
- ZNF28 (zinc finger protein 28)
- ZNF410 (zinc finger protein 410)
- PNKD (PNKD metallo-beta-lactamase domain containing)
- ACTR5 (actin related protein 5)
- FBXO31 (F-box protein 31)
- ADCY6 (adenylate cyclase 6)
- ZMAT5 (zinc finger matrin-type 5)
- PPARG (peroxisome proliferator activated receptor gamma)
- RCHY1 (ring finger and CHY zinc finger domain containing 1)
- FBXO34 (F-box protein 34)
- SLC39A8 (solute carrier family 39 member 8)
- EPHA5 (EPH receptor A5)
- PRF1 (perforin 1)
- ZSWIM9 (zinc finger SWIM-type containing 9)
- ZNF776 (zinc finger protein 776)
- CARD10 (caspase recruitment domain family member 10)
- PEF1 (penta-EF-hand domain containing 1)
- WNT16 (Wnt family member 16)
- AZGP1 (alpha-2-glycoprotein 1, zinc-binding)
- SBSN (suprabasin)
- NR1D2 (nuclear receptor subfamily 1 group D member 2)
- TMPPE (transmembrane protein with metallophosphoesterase domain)
- MPHOSPH9 (M-phase phosphoprotein 9)
- MIIP (migration and invasion inhibitory protein)
- MLLT6 (MLLT6, PHD finger containing)
- RAB26 (RAB26, member RAS oncogene family)
- HFE (homeostatic iron regulator)
- USPL1 (ubiquitin specific peptidase like 1)
- ZNF273 (zinc finger protein 273)
- ARG2 (arginase 2)
- ARID3A (AT-rich interaction domain 3A)
- KDM4D (lysine demethylase 4D)
- BCL3 (BCL3 transcription coactivator)
- TRO (trophinin)
- KIRREL1 (kirre like nephrin family adhesion molecule 1)
- CYP24A1 (cytochrome P450 family 24 subfamily A member 1)
- TRAIP (TRAF interacting protein)
- DNA2 (DNA replication helicase/nuclease 2)
- SPTB (spectrin beta, erythrocytic)
- PCSK5 (proprotein convertase subtilisin/kexin type 5)
- SLC1A3 (solute carrier family 1 member 3)
- PJA2 (praja ring finger ubiquitin ligase 2)
- MICOS10 (mitochondrial contact site and cristae organizing system subunit 10)
- CCDC77 (coiled-coil domain containing 77)
- CDK14 (cyclin dependent kinase 14)
- CDC25B (cell division cycle 25B)
- CEP63 (centrosomal protein 63)
- FGD1 (FYVE, RhoGEF and PH domain containing 1)
- RHOBTB3 (Rho related BTB domain containing 3)
- TRMO (tRNA methyltransferase O)
- CDPF1 (cysteine rich DPF motif domain containing 1)
- ANGPTL4 (angiopoietin like 4)
- ADM (adrenomedullin)
- SOCS6 (suppressor of cytokine signaling 6)
- DEF8 (differentially expressed in FDCP 8 homolog)
- ANKRD13C (ankyrin repeat domain 13C)
- PIP (prolactin induced protein)
- ZNF250 (zinc finger protein 250)
- MYLK (myosin light chain kinase)
- ANKRD40 (ankyrin repeat domain 40)
- ZNF200 (zinc finger protein 200)
- INPP5K (inositol polyphosphate-5-phosphatase K)
- RPP25 (ribonuclease P/MRP subunit p25)
- PTPN18 (protein tyrosine phosphatase non-receptor type 18)
- GSTO2 (glutathione S-transferase omega 2)
- CPA4 (carboxypeptidase A4)
- MYT1 (myelin transcription factor 1)
- DHDDS (dehydrodolichyl diphosphate synthase subunit)
- FAM89A (family with sequence similarity 89 member A)
- MDP1 (magnesium dependent phosphatase 1)
- PLCH1 (phospholipase C eta 1)

Down-regulated or lower (148):
CHSY3 FGB SEMA3B CD320 ANKRD13B ACYP2 CERS4 MSMO1 USB1 SERINC1 GPN2 TTC13 RELL1 TSPAN3 ZNF197 AGPAT2 SNRPF LPIN1 ITGB1 MYO15B LAMC2 COMTD1 KCTD6 LRRFIP1 TICAM1
ARMC7 CEP85L TSPAN31 MAP3K5 SYT17 TSNARE1 MAP2K5 SGSM1 DNAJB9 UGCG TMC4 ADPRHL1 SRD5A3 TPM1 ZFYVE27 TMTC2 MXRA7 MLXIPL SLC19A2 NOL3 SIKE1 ADGRE2 FGFR1OP2 VPS37C GTF2A1
TMEM87B FDFT1 ROR1 REX1BD TMEM259 DUSP6 VMA12 ZBTB39 KDSR KDF1 ABHD5 SLC39A3 CTDNEP1 HRH1 ZBTB45 PRKD1 ITM2B SPTBN5 RHOB ZNF302 IFT22 OSGIN2 SLC43A2 TNFRSF12A MEGF9
ATP5F1D OAF TMEM41B GPR108 SPRYD7 NEMP2 RAB40C NBR1 WDFY2 PRMT6 IMMP2L TMEM200A ZSCAN29 PLEKHG2 PLAU TGFB1I1 SUMO2 AGPAT5 ABCD4 MAN2B2 TOR4A IGFBP2 NUCB2 HAL IL6ST
ADIPOR1 PAK5 PLPP3 UBE2L6 PRSS8 SEZ6L2 RTN4R KLHDC3 SIDT2 CLCN5 TMEM128 TMT1A PLK4 TRAPPC6A LRP10 TRIB3 SLC9D1 R3HCC1 SOCS2 PLSCR1 CDX2 KDM8 SLC22A23 ZDHHC12 DENND3
RNF149 SPHK2 PLIN2 PTGS1 CORO2B CTSV PKHD1L1 DCBLD1 AP1S2 STAB1 ANKRD2 TMX2 CKS2 SELENON LMBR1 CD63 PIGH PLAAT3 POLR2J NCOA4 WDR90 GALNT14 UBE2G2
